Organism: Homo sapiens
Source: Harmonizome dataset Tahoe Therapeutics Tahoe 100M Perturbation Atlas
Set type: drug perturbation
Association: gene-drug perturbation associations by differential expression of gene following drug perturbation
Measurement: gene expression by RNA-seq

Increased expression (100):
- HSP90B1 (heat shock protein 90 beta family member 1)
- ASPH (aspartate beta-hydroxylase)
- GAPDH (glyceraldehyde-3-phosphate dehydrogenase)
- LDHA (lactate dehydrogenase A)
- CXCL8 (C-X-C motif chemokine ligand 8)
- HSPA5 (heat shock protein family A (Hsp70) member 5)
- MYOF (myoferlin)
- GBE1 (1,4-alpha-glucan branching enzyme 1)
- TRIO (trio Rho guanine nucleotide exchange factor)
- KYNU (kynureninase)
- LIMCH1 (LIM and calponin homology domains 1)
- NPM1 (nucleophosmin 1)
- EFNA5 (ephrin A5)
- SPAG9 (sperm associated antigen 9)
- NAMPT (nicotinamide phosphoribosyltransferase)
- SAMD4A (sterile alpha motif domain containing 4A)
- TGFBR1 (transforming growth factor beta receptor 1)
- ERO1A (endoplasmic reticulum oxidoreductase 1 alpha)
- ELL2 (elongation factor for RNA polymerase II 2)
- CANX (calnexin)
- CRIM1 (cysteine rich transmembrane BMP regulator 1)
- BZW1 (basic leucine zipper and W2 domains 1)
- SPTBN1 (spectrin beta, non-erythrocytic 1)
- ABL2 (ABL proto-oncogene 2, non-receptor tyrosine kinase)
- PCBP2 (poly(rC) binding protein 2)
- ANXA2 (annexin A2)
- MCL1 (MCL1 apoptosis regulator, BCL2 family member)
- HNRNPA1 (heterogeneous nuclear ribonucleoprotein A1)
- FNDC3B (fibronectin type III domain containing 3B)
- ESYT2 (extended synaptotagmin 2)
- PGK1 (phosphoglycerate kinase 1)
- EZR (ezrin)
- COPA (coat protein complex I subunit alpha)
- P4HB (prolyl 4-hydroxylase subunit beta)
- ERRFI1 (ERBB receptor feedback inhibitor 1)
- ENO1 (enolase 1)
- GPRC5A (G protein-coupled receptor class C group 5 member A)
- MT2A (metallothionein 2A)
- FLNB (filamin B)
- SOD2 (superoxide dismutase 2)
- PABPC1 (poly(A) binding protein cytoplasmic 1)
- NQO1 (NAD(P)H quinone dehydrogenase 1)
- ANXA1 (annexin A1)
- VCL (vinculin)
- PKM (pyruvate kinase M1/2)
- HNRNPA2B1 (heterogeneous nuclear ribonucleoprotein A2/B1)
- PDIA4 (protein disulfide isomerase family A member 4)
- NAP1L1 (nucleosome assembly protein 1 like 1)
- LOC112694756 (uncharaterized LOC112694756)
- NDRG1 (N-myc downstream regulated 1)
- MORF4L2 (mortality factor 4 like 2)
- RAB1A (RAB1A, member RAS oncogene family)
- NUP58 (nucleoporin 58)
- CALR (calreticulin)
- TXNRD1 (thioredoxin reductase 1)
- DYNC1H1 (dynein cytoplasmic 1 heavy chain 1)
- HELZ (helicase with zinc finger)
- BIRC6 (baculoviral IAP repeat containing 6)
- TAF1D (TATA-box binding protein associated factor, RNA polymerase I subunit D)
- PJA2 (praja ring finger ubiquitin ligase 2)
- PLCB4 (phospholipase C beta 4)
- KMT2C (lysine methyltransferase 2C)
- SLC2A3 (solute carrier family 2 member 3)
- MDM2 (MDM2 proto-oncogene)
- GRAMD1B (GRAM domain containing 1B)
- AHNAK (AHNAK nucleoprotein)
- CTBP2 (C-terminal binding protein 2)
- PDIA6 (protein disulfide isomerase family A member 6)
- YWHAE (tyrosine 3-monooxygenase/tryptophan 5-monooxygenase activation protein epsilon)
- RBM39 (RNA binding motif protein 39)
- OGA (O-GlcNAcase)
- TBC1D8 (TBC1 domain family member 8)
- CALU (calumenin)
- PHLDA1 (pleckstrin homology like domain family A member 1)
- UBA6 (ubiquitin like modifier activating enzyme 6)
- ZNF292 (zinc finger protein 292)
- USP9X (ubiquitin specific peptidase 9 X-linked)
- TRA2A (transformer 2 alpha homolog)
- ASCC3 (activating signal cointegrator 1 complex subunit 3)
- DDX3Y (DEAD-box helicase 3 Y-linked)
- TPM3 (tropomyosin 3)
- UBC (ubiquitin C)
- LMNA (lamin A/C)
- MGAT5 (alpha-1,6-mannosylglycoprotein 6-beta-N-acetylglucosaminyltransferase)
- USP34 (ubiquitin specific peptidase 34)
- CREB3L2 (cAMP responsive element binding protein 3 like 2)
- KDM3A (lysine demethylase 3A)
- IQGAP1 (IQ motif containing GTPase activating protein 1)
- ZSWIM6 (zinc finger SWIM-type containing 6)
- EEF2 (eukaryotic translation elongation factor 2)
- ADARB1 (adenosine deaminase RNA specific B1)
- USP53 (ubiquitin specific peptidase 53)
- DDIT4 (DNA damage inducible transcript 4)
- CTIF (cap binding complex dependent translation initiation factor)
- NEK7 (NIMA related kinase 7)
- ARIH1 (ariadne RBR E3 ubiquitin protein ligase 1)
- SEC31A (SEC31 homolog A, COPII component)
- RASSF8 (Ras association domain family member 8)
- ARRDC3 (arrestin domain containing 3)
- TOP2A (DNA topoisomerase II alpha)

Decreased expression (100):
PDE4D, CD55, HSP90AA1, NALF1, PDE3A, ADAMTS6, PLCB1, TPT1, PITPNC1, FN1, VIM, TMSB10, RPS6, COL5A2, PLEKHA5, SOX4, ADGRD1, DPP10, TBXT, RPL37A, CTSL, CDH13, RPS19, RPL35A, P3H2,
MAML3, PTPRM, SMYD3, IMMP2L, CTNND2, RPS12, RPLP1, RPL9, RPS3, WARS1, DHRSX, SLC7A2, HSPA1A, TTC28, RPS8, RPLP2, TENM3, HSPH1, CREB5, RPL36A, CUX1, RPS27, RPS27A, NCKAP5, KIAA0825,
BCAS3, INHBA, SLC39A8, LSAMP, RPL36, SLC7A11, TGFBI, AGAP1, RPS16, RPS25, MFSD12, RPL7A, RPS29, FTL, SEMA3A, SOX6, PCDH15, RPS14, RPS21, RPS23, RPL26, UNC5D, GPRIN3, HLA-B, CLMP,
RPL31, RPL34, ZBTB20, STEAP1B, RPL23, ZFHX3, LAMB1, RPS24, PTPN12, N4BP2L2, HSPD1, MAP7, STC1, CYP1B1, TIMP1, SEMA3D, ATRX, HSPE1, RPS13, WSB1, TPM4, MGST1, FSTL4, PRKAA2, SERPINE2

Gene set: Infigratinib_NCI-H460
Infigratinib perturbation in NCI-H460 cell line (Tahoe Therapeutics)
